Gene list: pou4f1 20376082 fetal liver lof mouse gpl1261 gds4042
Species: Mus musculus
Database: Enrichr library TF-LOF Expression from GEO
Study: GDS4042
Set type: genes differentially expressed after knockdown, knockout, mutation or overexpression of the named gene
Resource: http://www.ncbi.nlm.nih.gov/geo/

Up-regulated or higher (27):
- Vps26b (VPS26 retromer complex component B)
- Glipr1 (GLI pathogenesis related 1)
- Tardbp (TAR DNA binding protein)
- S100a10 (S100 calcium binding protein A10 (calpactin))
- Naaa (N-acylethanolamine acid amidase)
- BG143677
- Cct3 (chaperonin containing TCP1 subunit 3)
- Zfp157 (zinc finger protein 157)
- Ndfip2 (Nedd4 family interacting protein 2)
- Gfm2 (G elongation factor, mitochondrial 2)
- Pigb (phosphatidylinositol glycan anchor biosynthesis, class B)
- Ppp2r3a (protein phosphatase 2, regulatory subunit B'', alpha)
- Grk5 (G protein-coupled receptor kinase 5)
- Urb1 (URB1 ribosome biogenesis 1 homolog (S. cerevisiae))
- BB303582
- Pira2 (paired-Ig-like receptor A2)
- Aldh9a1 (aldehyde dehydrogenase 9, subfamily A1)
- Arpc1a (actin related protein 2/3 complex, subunit 1A)
- Hif1a (hypoxia inducible factor 1, alpha subunit)
- Ankrd12 (ankyrin repeat domain 12)
- 7030407E18Rik (RIKEN cDNA 7030407E18 gene)
- Cdk7 (cyclin dependent kinase 7)
- Chp1 (calcineurin-like EF hand protein 1)
- Pvt1 (Pvt1 oncogene)
- B130052P14Rik (RIKEN cDNA B130052P14 gene)
- Galk2 (galactokinase 2)
- AV293420

Down-regulated or lower (144):
- 1420075_AT
- 1700061N14Rik (RIKEN cDNA 1700061N14 gene)
- 1700109K24Rik (RIKEN cDNA 1700109K24 gene)
- 4930447N08Rik (RIKEN cDNA 4930447N08 gene)
- 4930519E07Rik (RIKEN cDNA 4930519E07 gene)
- 4930568G15Rik (RIKEN cDNA 4930568G15 gene)
- 4931406H21Rik (RIKEN cDNA 4931406H21 gene)
- 4932437C15Rik (RIKEN cDNA 4932437C15 gene)
- 4933416E03Rik (RIKEN cDNA 4933416E03 gene)
- 5830415G21Rik (RIKEN cDNA 5830415G21 gene)
- 5830437K03Rik (RIKEN cDNA 5830437K03 gene)
- 5830468F06Rik (RIKEN cDNA 5830468F06 gene)
- 8030425K09Rik (RIKEN cDNA 8030425K09 gene)
- 9530025L08Rik (RIKEN cDNA 9530025L08 gene)
- A730052K04Rik (RIKEN cDNA A730052K04 gene)
- A930008B05Rik (RIKEN cDNA A930008B05 gene)
- AA517562 (EST AA517562)
- Ccr9 (C-C motif chemokine receptor 9)
- Adgrd1 (adhesion G protein-coupled receptor D1)
- Akr1cl (aldo-keto reductase family 1, member C-like)
- Ankrd35 (ankyrin repeat domain 35)
- Atat1 (alpha tubulin acetyltransferase 1)
- Atp1a2 (ATPase, Na+/K+ transporting, alpha 2 polypeptide)
- AV312182
- AV365508
- AW553601
- B430105G09Rik (RIKEN cDNA B430105G09 gene)
- BB015879
- BB127905
- BB201499
- BB235437
- BB279425
- BB354666
- BB362600
- BB392010
- BB429362
- BB432628
- BB473438
- BB486980
- BB527432
- BB531595
- BC027249
- BC059841 (cDNA sequence BC059841)
- BE945649
- BF472124
- BG068463
- BG068747
- BG068933
- BG069042
- BG069747
- BG074150
- BG075036
- BG075398
- BM937115
- BM941366
- C77438 (expressed sequence C77438)
- C80719 (expressed sequence C80719)
- Ca4 (carbonic anhydrase 4)
- Cacng1 (calcium channel, voltage-dependent, gamma subunit 1)
- Cald1 (caldesmon 1)
- Caskin1 (CASK interacting protein 1)
- Ces2a (carboxylesterase 2A)
- Cfhr3 (complement factor H-related 3)
- Clip1 (CAP-GLY domain containing linker protein 1)
- Col16a1 (collagen, type XVI, alpha 1)
- Cops3 (COP9 signalosome subunit 3)
- Csn1s2b (casein alpha s2-like B)
- Ctu2 (cytosolic thiouridylase subunit 2)
- D9Ertd12e (DNA segment, Chr 9, ERATO Doi 12, expressed)
- Defb1 (defensin beta 1)
- Depp1 (DEPP1 autophagy regulator)
- Dkk3 (dickkopf WNT signaling pathway inhibitor 3)
- Dlc1 (deleted in liver cancer 1)
- Dusp11 (dual specificity phosphatase 11 (RNA/RNP complex 1-interacting))
- Dzip1 (DAZ interacting protein 1)
- Ewsr1 (Ewing sarcoma breakpoint region 1)
- Ext2 (exostosin glycosyltransferase 2)
- Flnb (filamin, beta)
- Fmod (fibromodulin)
- Fry (FRY microtubule binding protein)
- Gak (cyclin G associated kinase)
- Get1 (guided entry of tail-anchored proteins factor 1)
- Glp1r (glucagon-like peptide 1 receptor)
- Gm13648 (predicted gene 13648)
- Gm16136 (predicted gene 16136)
- Gm19696 (predicted gene, 19696)
- Gnas (GNAS complex locus)
- Hadh (hydroxyacyl-Coenzyme A dehydrogenase)
- Hoxa3 (homeobox A3)
- Hoxd4 (homeobox D4)
- Kcnj1 (potassium inwardly-rectifying channel, subfamily J, member 1)
- Kif21a (kinesin family member 21A)
- Lrrc39 (leucine rich repeat containing 39)
- Map3k2 (mitogen-activated protein kinase kinase kinase 2)
- Map3k20 (mitogen-activated protein kinase kinase kinase 20)
- Marchf5 (membrane associated ring-CH-type finger 5)
- Mbl2 (mannose-binding lectin (protein C) 2)
- Mdn1 (midasin AAA ATPase 1)
- Mpzl3 (myelin protein zero-like 3)
- Mycl (Mycl proto-oncogene, bHLH transcription factor)
- Myt1l (myelin transcription factor 1-like)
- Ntrk3 (neurotrophic tyrosine kinase, receptor, type 3)
- Omp (olfactory marker protein)
- Or52a5b (olfactory receptor family 52 subfamily A member 5B)
- Pla1a (phospholipase A1 member A)
- Plp1 (proteolipid protein (myelin) 1)
- Polr3e (polymerase (RNA) III (DNA directed) polypeptide E)
- Prss3 (serine protease 3)
- Qpctl (glutaminyl-peptide cyclotransferase-like)
- Rab3c (RAB3C, member RAS oncogene family)
- Rasgrp1 (RAS guanyl releasing protein 1)
- Rgcc (regulator of cell cycle)
- Rgs19 (regulator of G-protein signaling 19)
- Rigi (RNA sensor RIG-I)
- Rnf220 (ring finger protein 220)
- Rufy2 (RUN and FYVE domain-containing 2)
- Sdsl (serine dehydratase-like)
- Senp5 (SUMO/sentrin specific peptidase 5)
- Serpinb9d (serine (or cysteine) peptidase inhibitor, clade B, member 9d)
- Sf3a1 (splicing factor 3a, subunit 1)
- Slc12a8 (solute carrier family 12 (potassium/chloride transporters), member 8)
- Slc22a8 (solute carrier family 22 (organic anion transporter), member 8)
- Slc27a3 (solute carrier family 27 (fatty acid transporter), member 3)
- Slc66a2 (solute carrier family 66 member 2)
- Slco6c1 (solute carrier organic anion transporter family, member 6c1)
- Smtnl1 (smoothelin-like 1)
- Snord116 (small nucleolar RNA, C/D box 116 cluster)
- Snrpc (U1 small nuclear ribonucleoprotein C)
- Sntb1 (syntrophin, basic 1)
- St3gal1 (ST3 beta-galactoside alpha-2,3-sialyltransferase 1)
- Steap3 (STEAP family member 3)
- Suco (SUN domain containing ossification factor)
- Tafa4 (TAFA chemokine like family member 4)
- Tagln (transgelin)
- Tfb1m (transcription factor B1, mitochondrial)
- Tmem200a (transmembrane protein 200A)
- Tpm3 (tropomyosin 3, gamma)
- Ube2b (ubiquitin-conjugating enzyme E2B)
- Ugt2a2 (UDP glucuronosyltransferase 2 family, polypeptide A2)
- Uqcrq (ubiquinol-cytochrome c reductase, complex III subunit VII)
- Wasf3 (WASP family, member 3)
- X16301
- Zfp462 (zinc finger protein 462)
- Zpbp2 (zona pellucida binding protein 2)
